# Desensitize Lenalidomide Protecting Ikzfs GSE123660 2

Organism: Homo sapiens
Source: Enrichr library RNAseq Automatic GEO Signatures Human
Set type: genes differentially expressed between conditions of a GEO RNA-seq study

Up-regulated or higher (250):
ABCD2, ABCG2, ABHD13, ABLIM1, AC012314.1, AC012314.2, AC012314.3, AC012314.4, AC012314.5, AC012314.6, ACAT2, ACSL3, ADA, ADAM22, AJAP1, AK6, ALCAM, ALDOC, ALG6, ANO5, ANXA6, APBB1IP, APOL3, AQP3, ATP23,
ATP8A1, ATP8B2, ATP8B3, BHLHE40, BICDL1, BIRC3, BTBD3, C1GALT1, C8orf44-SGK3, CACNA1A, CCDC110, CCNE2, CD46, CD48, CD74, CDK14, CEP20, CEP57L1, CFAP47, CHRNA6, CHST15, CIITA, CLASP2, COP1, CTC1,
CTD-2116N17.1, CUX2, CXCL10, CXCR4, CYB5R4, CYFIP2, DALRD3, DBI, DCC, DDX18, DENND4A, DGAT2, DGKG, DIPK1A, DMXL2, DNAJC10, EFHC1, ELL2, EMP3, ENDOD1, ERAP1, ESYT2, FAM133B, FAM3C2P, FBXW7,
FCHSD2, FDFT1, FERRY3, FGD6, FLNB, FRA10AC1, GBP1P1, GDI2, GGT1, GGTLC3, GNG7, GOLGA6L9, GRB14, HEMGN, HERPUD1, HEY2, HHAT, HIF3A, HLA-DMA, HLA-DPA1, HLA-DPB1, HLA-DRA, HLA-DRB1, HLTF, HMGCR,
HMGCS1, HMMR, HSD17B7, HSH2D, HSPA4L, HTRA4, HVCN1, ID2, IDE, IDI1, IFIH1, IL16, IL2RG, IL6R, INSIG1, IRAK4, KCNA2, KCTD12, KHNYN, KIAA1217, KRCC1, LARP1B, LIFR, LINC02693, LL22NC03-80A10.6,
MALT1, MAN1A2, MAP3K4, MARCHF4, MBD2, MCCC1, MCTP2, MEF2D, MND1, MREG, MSMO1, MT-ATP8, MT-CO1, MT-ND4L, MT1G, MT1X, MT2A, MTUS1, MVK, MYB, MYLK, NECTIN1, NEDD8-MDP1, NEK2, NFE2L3,
NFKB2, NUCB2, NUDT7, OAT, OMA1, PECAM1, PEX3, PIGH, PIK3AP1, PIM2, PINX1, PLAAT2, PLS3, PLXNC1, PNISR, POLR3G, PON1, POU3F2, PPM1E, PPP3CC, PRDX3, PRKAR2B, PRNP, PSIP1, PSMC2,
PTGER4, RAB15, RAB8B, RANBP9, RASGRP3, RASSF4, RBBP4, RCSD1, RDH11, RELB, RFX5, RIMS3, RIOK1, RNGTT, RP11-466H18.1, RP11-500M8.7, RP11-574K11.31, RP11-977G19.10, RPS23P8, RUMY1, RUMY4, SCAMP5, SCD, SCN9A, SEMA4A,
SEPHS1, SGK1, SIRAL1, SLAIN1, SLAMF7, SLC25A15, SLC25A4, SLC30A1, SLC35F2, SLC39A10, SLC7A6, SMARCAD1, SNX25, SQLE, SSX2IP, STARD4, STAU2, STK17B, STK38L, STS, SUB1, SVIL, SYNJ2BP-COX16, TANK, TAP1,
TAPT1, TEC, TEX14, TFDP2, TIPRL, TMEM161B, TMEM72, TNFAIP8, TP53INP1, TRAF3IP3, TRAM1, TRIB1, TRMT10C, TRMT13, TSC22D3, TSPOAP1, UBBP4, UBE2Q2, USP49, VAV1, VRK1, XBP1, ZNF267, ZNF275, ZNF706

Down-regulated or lower (250):
ABHD12, AC009022.1, ADAM23, ADARB1, AGO2, AGO3, AKAP17A, AKNA, AL021546.6, AL136097.1, AL354822.1, ALDH16A1, ALDH1L2, AMPD1, ANKRD13C, ANKRD23, ANOS1, APPL2, ARHGEF12, ARHGEF3, ARID1A, ASB2, ASPM, ATG4D, ATP5F1D,
ATP6V0C, ATP7A, BABAM1, BAMBI, BMF, BST2, C3AR1, CBX5, CCDC124, CCDC197, CCDC85C, CCNE1, CCNF, CCS, CDC25B, CDC25C, CDC42BPA, CDC42EP4, CEBPB, CENPF, CHD3, CHRNA5, CIT, CKAP2, CLEC18A,
CNTN5, COL6A3, CPQ, CSK, CTC-435M10.3, CTH, DAB2, DCBLD1, DCXR, DDAH2, DDIT4, DENND2C, DLG5, DUSP4, DUSP5, DUSP6, EHBP1L1, EIF3C, EIF4EBP1, ENC1, EPN1, ESPL1, FAH, FAM43A, FAM50A,
FAM89B, FAT4, FCGBP, FEM1A, FGD3, FMN1, FNBP1, FOXO3, GADD45B, GALM, GALNT2, GAS2L3, GATD3, GLIPR1, GLIS2, GNL3L, GOLM1, GPAT3, GRIK4, GTSE1, HDAC4, HGF, HIPK3, HMGB3, HMOX1,
HOOK3, ID1, IER5L, IFI27L2, IGHVII-30-43, IKZF3, IL10RA, INPP4A, ITGAL, ITGB5, ITGB7, ITPK1, JSRP1, KANK1, KIF18B, KIF2C, KMT5A, KNL1, LACC1, LGALS17A, LMNA, LMNB2, LMO4, LPIN1, LPXN,
LRFN1, LRRC41, MACC1, MAF, MAFG, MAML2, MCC, MCM5, MEGF6, MIB1, MID1, MID1IP1, MIDEAS, MOB3A, MORC1, MXD3, MYADML2, MYO5A, NAA60, NAP1L4, NBEAL1, NDE1, NDUFV3, NEDD9, NEO1,
NFIA, NIBAN1, NKD2, NRAS, NRXN3, NSMF, NUAK1, OAZ1, OLIG1, OTUB2, P2RX4, P2RY6, P2RY8, PALM2AKAP2, PC, PDIA4, PHACTR4, PHF19, PLCH1, PLCL1, PLEC, PLEKHG4B, PLEKHJ1, POLD1, POU2F1,
PPDPF, PRKCA, PSRC1, PTEN, PTTG1, PYCR1, PYGB, PYGL, QSOX2, RARA, REEP4, RGL1, RGS20, RGS6, RHBDD2, RNF10, RP11-424C20.2, RPL13A, RPL41, RPS27, RPS27A, RRM2B, RTN4RL2, RUNX1, SAMD4A,
SAPCD2, SASH1, SCAF1, SDC2, SEPHS2, SH3RF3, SLC22A23, SLC26A11, SLC2A8, SLC35F5, SLC47A1, SLC7A11, SLC7A2, SLCO4A1, SLIT1, SMAD7, SMTN, SPTBN1, STEAP1, SUN2, TBL1X, TCF4, TENM3, TIMM13, TIPARP,
TIPE1, TK1, TLR4, TMEM255A, TMOD1, TMT1A, TNRC6B, TNRC6C, TOP2B, TPRA1, TRPM8, TRRAP, TUT7, UBALD2, UBE2QL1, UBXN11, UHRF1, USP11, UTS2R, WHRN, XPNPEP1, ZDHHC14, ZFHX3, ZFP36L1, ZNF653

Study: GSE123660
